# GSE157050,GSE157051 2 V 9 METFORMIN MOUSE

Organism: Mus musculus
Source: Enrichr library RummaGEO DrugPerturbations 2025
Set type: genes differentially expressed after treatment with a drug or compound
Resource: https://rummageo.com/

Up-regulated or higher (103):
- Efna4 (ephrin A4)
- Slc9a2 (solute carrier family 9 (sodium/hydrogen exchanger), member 2)
- Phlda3 (pleckstrin homology like domain, family A, member 3)
- Enpp3 (ectonucleotide pyrophosphatase/phosphodiesterase 3)
- Fgfr1 (fibroblast growth factor receptor 1)
- Tuba1a (tubulin, alpha 1A)
- Meox1 (mesenchyme homeobox 1)
- Npy (neuropeptide Y)
- Ddit4l (DNA-damage-inducible transcript 4-like)
- Baiap2l1 (BAI1-associated protein 2-like 1)
- Fhod1 (formin homology 2 domain containing 1)
- Glrx (glutaredoxin)
- Sall2 (spalt like transcription factor 2)
- Plet1 (placenta expressed transcript 1)
- Thbd (thrombomodulin)
- Mettl23 (methyltransferase like 23)
- Dppa2 (developmental pluripotency associated 2)
- Steap2 (six transmembrane epithelial antigen of prostate 2)
- Golm1 (golgi membrane protein 1)
- Septin9 (septin 9)
- Ltbp3 (latent transforming growth factor beta binding protein 3)
- Tnnt2 (troponin T2, cardiac)
- Meltf (melanotransferrin)
- Ehf (ets homologous factor)
- Mcub (mitochondrial calcium uniporter dominant negative beta subunit)
- Serpine2 (serine (or cysteine) peptidase inhibitor, clade E, member 2)
- Cmtm7 (CKLF-like MARVEL transmembrane domain containing 7)
- Igfbp3 (insulin-like growth factor binding protein 3)
- Map4k4 (mitogen-activated protein kinase kinase kinase kinase 4)
- Prg4 (proteoglycan 4 (megakaryocyte stimulating factor, articular superficial zone protein))
- Nptx1 (neuronal pentraxin 1)
- Hspb1 (heat shock protein family B (small) member 1)
- Inava (innate immunity activator)
- Hmgb3 (high mobility group box 3)
- Apbb2 (amyloid beta precursor protein binding family B member 2)
- S100a9 (S100 calcium binding protein A9 (calgranulin B))
- Slc35f1 (solute carrier family 35, member F1)
- Sphk1 (sphingosine kinase 1)
- Itgb6 (integrin beta 6)
- Ret (ret proto-oncogene)
- Vill (villin-like)
- Fblim1 (filamin binding LIM protein 1)
- Irx2 (Iroquois homeobox 2)
- Defb36 (defensin beta 36)
- Cotl1 (coactosin like F-actin binding protein 1)
- Xirp2 (xin actin-binding repeat containing 2)
- Igfals (insulin-like growth factor binding protein, acid labile subunit)
- Plau (plasminogen activator, urokinase)
- Clip4 (CAP-GLY domain containing linker protein family, member 4)
- Fmr1nb (Fmr1 neighbor)
- ZNF213
- Steap1 (six transmembrane epithelial antigen of the prostate 1)
- Adam12 (ADAM metallopeptidase domain 12)
- Fbln2 (fibulin 2)
- Gcnt1 (glucosaminyl (N-acetyl) transferase 1, core 2)
- Arl4c (ADP-ribosylation factor-like 4C)
- Tmeff1 (transmembrane protein with EGF-like and two follistatin-like domains 1)
- Mmp8 (matrix metallopeptidase 8)
- Pea15a (proliferation and apoptosis adaptor protein 15A)
- Sgce (sarcoglycan, epsilon)
- Trp53inp2 (transformation related protein 53 inducible nuclear protein 2)
- Tmem98 (transmembrane protein 98)
- Lgr6 (leucine-rich repeat-containing G protein-coupled receptor 6)
- Gldc (glycine decarboxylase)
- Adgra1 (adhesion G protein-coupled receptor A1)
- Tff3 (trefoil factor 3, intestinal)
- Hmga1 (high mobility group AT-hook 1)
- Cav2 (caveolin 2)
- Ndufa12 (NADH:ubiquinone oxidoreductase subunit A12)
- Ggct (gamma-glutamyl cyclotransferase)
- Pmepa1 (prostate transmembrane protein, androgen induced 1)
- Tiam2 (T cell lymphoma invasion and metastasis 2)
- Shisa4 (shisa family member 4)
- Rasl12 (RAS-like, family 12)
- CYP21A2
- Slc35f2 (solute carrier family 35, member F2)
- Clstn1 (calsyntenin 1)
- Pcolce2 (procollagen C-endopeptidase enhancer 2)
- Tmc5 (transmembrane channel-like gene family 5)
- Cpne3 (copine III)
- Pilra (paired immunoglobin-like type 2 receptor alpha)
- Ptgr1 (prostaglandin reductase 1)
- Gjb4 (gap junction protein, beta 4)
- Acsbg1 (acyl-CoA synthetase bubblegum family member 1)
- Nme4 (NME/NM23 nucleoside diphosphate kinase 4)
- Gjb3 (gap junction protein, beta 3)
- Lmcd1 (LIM and cysteine-rich domains 1)
- Mmp9 (matrix metallopeptidase 9)
- Ngf (nerve growth factor)
- Cd40 (CD40 antigen)
- Lamc2 (laminin, gamma 2)
- Pls3 (plastin 3 (T-isoform))
- Tspan17 (tetraspanin 17)
- Sox4 (SRY (sex determining region Y)-box 4)
- Ctsw (cathepsin W)
- Las1l (LAS1-like (S. cerevisiae))
- Ephb6 (Eph receptor B6)
- Cd44 (CD44 antigen)
- Ttyh3 (tweety family member 3)
- Rab38 (RAB38, member RAS oncogene family)
- Lpin3 (lipin 3)
- Homer3 (homer scaffolding protein 3)
- Col27a1 (collagen, type XXVII, alpha 1)

Down-regulated or lower (154):
Naa80, Proz, Acsm1, Cys1, Elovl2, Atf3, F7, Hal, Klkb1, Slc17a2, Cfap20dc, Dio1, Rassf4, Col12a1, Sardh, SLCO1B3, Rab30, Gjb1, Fgfr3, Sdr42e1, Sult1a1, Adtrp, Leap2, Slc26a1, Cyp2e1,
Egln3, Ca3, Serpina10, Gamt, Tpm2, Gtpbp2, Baat, Fah, Dct, Afm, St3gal1, Dnase2b, Myo15b, Slc1a2, Hgfac, Myom1, Gpt, Slc25a47, Smpdl3b, Tpi1, Thrsp, Acaa2, Slc16a3, Gltpd2, Sorcs2,
Slc30a10, Lhfpl4, Fam162a, Cyp27a1, Tgm1, Ngef, Nrg1, Abcc6, Smoc1, Soat2, Retreg1, Cldn2, Slc17a4, Wdr72, Dcaf17, Ddit3, Nrg4, Pcp4l1, Hilpda, Glo1, Kif2c, Aqp11, Prlr, Zap70, Slc2a2,
Faah, Adhfe1, Vegfa, Aqp8, Colec12, Slc10a2, Mmd2, Acsm5, Tspan8, Rxfp1, Aldh4a1, Lima1, Slco2b1, Ppl, Aldob, Tmt1b, Mttp, Adcy1, Atg9b, Rnase4, Slc34a2, Krt23, Cpn2, Has1, Pfkfb3,
Mtnr1b, F10, Stab2, Pigq, Masp1, Nr1i3, Pwwp3b, Mx1, Cyp17a1, Gcgr, Il17rb, Ppp1r42, Ly6d, H6pd, Tmem97, Chdh, Acacb, Fabp4, Coq8a, Slc16a7, Igfbp1, Prdm8, Serpinf2, Cdo1, Nxph4,
Fyb2, Aqp9, Lin7a, Tat, Ehhadh, Rsad2, Tmprss2, pc, Nme3, Per1, Garin1a, Sgpp2, Tuba8, Fam50b, Hpd, Lpin2, Itih4, Sprr1b, Pfkl, Pdk4, Tagap, Dmgdh, Gnmt, Slc37a4, Snai2,
Ifi44l, Tmem140, Insig2, Atp13a4

Study: GSE157050, GSE157051
